# Malotilate_SW 1271

Organism: Homo sapiens
Source: Harmonizome dataset Tahoe Therapeutics Tahoe 100M Perturbation Atlas
Set type: drug perturbation
Association: gene-drug perturbation associations by differential expression of gene following drug perturbation
Measurement: gene expression by RNA-seq

Malotilate perturbation in SW 1271 cell line (Tahoe Therapeutics)

Increased expression (100):
- GAPDH (glyceraldehyde-3-phosphate dehydrogenase)
- TOP2A (DNA topoisomerase II alpha)
- DIAPH3 (diaphanous related formin 3)
- TPX2 (TPX2 microtubule nucleation factor)
- ANKRD28 (ankyrin repeat domain 28)
- SMC4 (structural maintenance of chromosomes 4)
- CENPF (centromere protein F)
- NFAT5 (nuclear factor of activated T cells 5)
- RPS8 (ribosomal protein S8)
- VIM (vimentin)
- MKI67 (marker of proliferation Ki-67)
- ANLN (anillin, actin binding protein)
- PPP6R3 (protein phosphatase 6 regulatory subunit 3)
- CALM2 (calmodulin 2)
- FNDC3B (fibronectin type III domain containing 3B)
- SGO2 (shugoshin 2)
- TXNRD1 (thioredoxin reductase 1)
- KIF4A (kinesin family member 4A)
- UACA (uveal autoantigen with coiled-coil domains and ankyrin repeats)
- NUCKS1 (nuclear casein kinase and cyclin dependent kinase substrate 1)
- TAF1D (TATA-box binding protein associated factor, RNA polymerase I subunit D)
- NUP214 (nucleoporin 214)
- NCOR1 (nuclear receptor corepressor 1)
- PDE4D (phosphodiesterase 4D)
- STAT3 (signal transducer and activator of transcription 3)
- SPAG9 (sperm associated antigen 9)
- RPS17 (ribosomal protein S17)
- FRS2 (fibroblast growth factor receptor substrate 2)
- LMO7 (LIM domain 7)
- EIF2AK1 (eukaryotic translation initiation factor 2 alpha kinase 1)
- COG5 (component of oligomeric golgi complex 5)
- NGLY1 (N-glycanase 1)
- RACK1 (receptor for activated C kinase 1)
- UBE2C (ubiquitin conjugating enzyme E2 C)
- MAPKAP1 (MAPK associated protein 1)
- CKAP2 (cytoskeleton associated protein 2)
- BABAM2 (BRISC and BRCA1 A complex member 2)
- APOLD1 (apolipoprotein L domain containing 1)
- SNX14 (sorting nexin 14)
- NAV2 (neuron navigator 2)
- MICU1 (mitochondrial calcium uptake 1)
- TNPO3 (transportin 3)
- MORF4L2 (mortality factor 4 like 2)
- RABGAP1 (RAB GTPase activating protein 1)
- BICD1 (BICD cargo adaptor 1)
- ASAP2 (ArfGAP with SH3 domain, ankyrin repeat and PH domain 2)
- CLTC (clathrin heavy chain)
- PEAK1 (pseudopodium enriched atypical kinase 1)
- RSF1 (remodeling and spacing factor 1)
- TAOK1 (TAO kinase 1)
- HJURP (Holliday junction recognition protein)
- KIF5B (kinesin family member 5B)
- FBXL7 (F-box and leucine rich repeat protein 7)
- ZNF609 (zinc finger protein 609)
- HMMR (hyaluronan mediated motility receptor)
- CBFA2T2 (CBFA2/RUNX1 partner transcriptional co-repressor 2)
- UBE2V1 (ubiquitin conjugating enzyme E2 V1)
- TENT2 (terminal nucleotidyltransferase 2)
- PTMA (prothymosin alpha)
- EXOC5 (exocyst complex component 5)
- CDC25C (cell division cycle 25C)
- PRRC2C (proline rich coiled-coil 2C)
- RPL26 (ribosomal protein L26)
- CNOT8 (CCR4-NOT transcription complex subunit 8)
- NUP58 (nucleoporin 58)
- NUSAP1 (nucleolar and spindle associated protein 1)
- DIAPH1 (diaphanous related formin 1)
- C2CD3 (C2 domain containing 3 centriole elongation regulator)
- KIF20B (kinesin family member 20B)
- LCORL (ligand dependent nuclear receptor corepressor like)
- UBE2K (ubiquitin conjugating enzyme E2 K)
- PDS5A (PDS5 cohesin associated factor A)
- ASPM (assembly factor for spindle microtubules)
- TNRC6A (trinucleotide repeat containing adaptor 6A)
- CEP70 (centrosomal protein 70)
- SMAD3 (SMAD family member 3)
- CCNB1 (cyclin B1)
- KMT2C (lysine methyltransferase 2C)
- MTCH2 (mitochondrial carrier 2)
- MT2A (metallothionein 2A)
- RARS1 (arginyl-tRNA synthetase 1)
- YTHDC1 (YTH N6-methyladenosine RNA binding protein C1)
- DCAF7 (DDB1 and CUL4 associated factor 7)
- ZMYND8 (zinc finger MYND-type containing 8)
- SNX1 (sorting nexin 1)
- DGKD (diacylglycerol kinase delta)
- ATXN1 (ataxin 1)
- ANP32B (acidic nuclear phosphoprotein 32 family member B)
- RPL5 (ribosomal protein L5)
- KIF23 (kinesin family member 23)
- TUBA1B (tubulin alpha 1b)
- ERBIN (erbb2 interacting protein)
- TMEM245 (transmembrane protein 245)
- HDGF (heparin binding growth factor)
- OCIAD1 (OCIA domain containing 1)
- KIF14 (kinesin family member 14)
- CAMTA1 (calmodulin binding transcription activator 1)
- MBNL1 (muscleblind like splicing regulator 1)
- CSE1L (chromosome segregation 1 like)
- DLGAP5 (DLG associated protein 5)

Decreased expression (100):
RBM39 ANXA2 KANSL1 IER3 MAP4K4 TRIO ERC2 NEDD4 MAP1B LOC112694756 AHNAK DSCAM RPL4 SOD2 SDC4 ITGB1 RIGI ANXA1 POLR2A RPL19 TPM4 RAB2A TMSB10 EGR1 PHLDB2
PFN1 SBF2 HILPDA CDKAL1 SERPINE2 BTG1 NFKBIZ MTHFD1L CANX FN1 NPTN REV3L NALCN HIVEP2 AKT3 LOC102724023 IGF2BP2 BHLHE40 APP BRD2 PLOD2 GPC6 RORA WSB1 ADAM17
VPS72 CREBBP DIP2B MBNL2 HELZ NFKBIA G3BP1 ITGA2 KLF12 DIDO1 OPTN PPP1R15A PRR16 ASAP1 RPL38 RPL8 CNOT1 SSH2 RNASE3 USP36 NR3C1 FAM3C FMNL2 GPBP1L1 POTEF
HSPA5 SEMA3A IARS1 ABL2 ZFC3H1 NDRG1 PICALM THSD4 ANKIB1 CRY1 SPTAN1 ROCK1 ELOVL7 TRAM1 PAFAH1B1 SEMA3C ILK RYK TARS1 RAB5A SYNCRIP CBFB HBP1 IMMP2L ERC1
